Gene list: Angiotensin II Human-0.72 mg/kg in Saline-Rat-Heart-1d
Species: Rattus norvegicus
Database: Enrichr library DrugMatrix
Set type: genes differentially expressed in rat or human cells and tissues after a compound
Resource: https://ntp.niehs.nih.gov/drugmatrix/

Up-regulated or higher (292):
Bri3, Adamts1, Timm23, Fam174a, Pde2a, Prps1, C1qb, Itpa, Spsb1, Ube2b, Anxa1, Rpsa, Eif4ebp1, Klf9, Popdc2, Pgap6, Sult1a1, Sertad1, Fam53a, Ppfibp1, Rpl23, Immt, Arf4, Cdkn1a, Entrep1,
Bzw1, C1qc, Apoo, Txnip, Cpeb4, Mlip, Psma5, Dcn, Alpk3, Pdk4, Klhl7, Tfam, Dab2ip, Itgb1, Lypla1, Atp5mc3, Pitpnb, Rps20, Rrp7a, Slc4a1ap, Slc7a6, Casq1, Tubb4b, Ybx3, Lmcd1,
Mfge8, Vegfa, Emc3, Ttc1, Cd14, Mgp, Itga7, Fhl1, Ppp4r1, Pdlim3, Cdk11bl1, Anxa5, Cstb, Dstn, Slc25a3, Txndc15, Ptpn11, Sdcbp, Ifngr1, Spcs3, Irf2bpl, Ppp1r3c, Akr1c14, Rab11a, Tjap1,
Ift38, Folh1, Pfdn1, Sh3bgr, Mtus1, Cryab, Smim3, Fth1, Tcp1, Dlat, Cyp26b1, Snrnp27, Ift43, Hspb6, Trim72, Mat2b, Cxcl9, Get4, Mybpc3, Rack1, Penk, Hmgn1, Retreg1, Rbm39, Oas1k,
Arl6ip5, Psmc2, Rpl6, Canx, Psma6, Gadd45a, Pmpca, Lcn2, Anp32e, Napg, Phb2, Hnrnpm, Rab21, Slc16a1, Ppp1cb, Mfap5, Cebpd, Rbbp7, Ola1, Rab11fip5, Xdh, Casq2, RGD1561181, Pfdn5, Auh,
Atp6ap2, Tmem252, Chmp5, Snw1, Obscn, Glul, Lsm5, Vdac3, Dnajb9, Hnrnpa1, Resf1, G3bp2, Tpd52l1, Mrps7, Arrdc2, Emc10, Lgals3, Sf3b2, F3, Cpt1b, Grpel1, Cdc42ep4, Ctsl, Bzw2, Gda,
Hmgn3, Ube2j2, Vdac2, Ldb3, Diaph1, Rpl10a, Col6a3, Stard7, Rps6, Ivns1abp, Fam107a, Eif5, Cops4, Mrfap1, Sorbs2, Uba2, Cd63, Sox18, Fgl2, Timm44, Id1, Tceal9, Pdp1, Bpnt1, Baiap2,
Abra, Zfx, Nt5e, Samm50, Psma1, Rab6a, Sec11a, Cox18, Ap1s2, Sparcl1, Cyp4b1, Tcp11l2, Prepl, Tgm2, RGD1564906, Ctla2a, Fam111a, Rexo2, Adprhl1, Esd, LOC100125365, Rpl39, Npm1, Sdhd, Snx5,
Ddc, Fkbp5, Bfar, Zfp36l1, Cblb, Stat3, Cisd1, Slain2, Sorbs1, Pnpla2, Use1, Trappc13, Tyrobp, Clu, Tpm2, Ltap1, Lsm14a, Hadhb, Gabarap, Rtn1, Sesn1, Arl8b, Ubl3, Tln1, Mxd4,
Cox15, Calm2, Lypla2, Enc1, Actn2, Hspb7, Hprt1, Ankrd13c, Aifm1, Itpr3, Depp1, Usp28, Rheb, Lrrfip1, Mypn, Tsc22d1, Psmd2, Rps19, Hnrnpk, Nexn, Ctss, Cavin3, Tsc22d3, Kank1, Rhoc,
Fez2, Pcca, Rps8, Echs1, Klhl41, Pdlim1, Acta1, Gpcpd1, Atosb, Wapl, Lyve1, Nol3, Ube2f, Cd36, Tob2, Per1, Slc25a4, Bag2, Csrp3, Txn1, Tmed10, Wsb2, Tnc, Rbm3, Tns1,
Hmox1, Rexo4, Ece1, Hspa5, Ldhal1, Rapgef5, Pdlim5, Polr2f, Plpbp, Srsf11, LOC120101643, Rpl10, Tnrc6a, Tsen34, C1qbp, Ramp2, Gfm1

Down-regulated or lower (308):
Ldha, Arid2, Baat, Cox17, Mrpl42, Lgals1, Acox1, Pcsk6, Cmbl, Myl3, Tmem126a, Chst10, Atp5po, Top1, Snapin, Tcea3, Tmem65, Ier2, S100a1, Lynx1, Ndufaf8, Akr1b1, Pln, Dnajc15, Fblim1,
Ndufa5, Nudt3, Afg3l2, Rtl8a, Tmem82, Doc2g, Ndufs2, Obscn, Hadh, Ndufb5, Tmcc2, Sert1, Mrps9, Pfkm, Tmem256, Ywhah, Ldhb, Ndufa3, Ibsp, Akt1, Dsp, Gja1, Eef2, Perp, Hikeshi,
Nnt, Rangrf, Tppp3, Tle5, Dynll1, Prph, Gypc, Nudt4, Cxxc5, Etf1, Macrod1, Fam89b, Tmem134, Glod5, Ndufs7, Cox8b, Selenop, Ppp1r14c, Fos, Tsc22d4, Hrc, Asic3, Nme2, Spop, Plbd1,
Fh, Unc119, Lage3, Nap1l4, Hhatl, Ndufv2, Hcfc1r1, Ctdsp1, Mrps16, Tfrc, Mylk3, Eln, Icam1, Pcbp1, Acaa2, Nipsnap1, Ppp1r18, Kmt2b, Fbxo11, Mrps25, Tmem38a, Pccb, Gpx3, Plcg1, Hspa8,
Mavs, Rpl12, Polr2i, Dhrs7c, Tpm1, Map2k5, Tmem50b, Fbxw5, Pdk1, G0s2, Acta2, Uqcc2, Faap24, Xirp1, Flna, Crat, Dcxr, Psma4, Rnpep, Ptp4a3, Rab3a, Prdx2, Slco2b1, Pkig, Rps11,
Gnb1, Chpt1, Btg2, Phldb1, Cavin1, Cxcl12, Atp1b1, Mcrip2, Ndufb8, Mrps23, C20h6orf136, Trappc2, Pgp, Tardbp, Cybc1, Txlnb, Lamtor1, Snx33, Tmem222, Mbd3, Cox7b, Cox7a2l, Nrep, Lix1l, Mcee,
Phlda1, Psmb3, Sparc, Coa5, Plpp7, Raly, Itgb1bp2, Lamtor4, Miga2, Banf1, Acsl1, Slc2a4, Calm3, Scoc, Mrps30, Ankrd10, Vegfb, Rpl32, Micos10, Klf4, Akt2, Mrps5, Trim35, Eci3, Pdk2,
Plxnd1, Maf1, Pabir1, Pmvk, Alas1, Bola3, Lmod2, Kcnt1, Kcna2, Sln, Wbp2, Acat1, Rnase4, Tnni3, Gpsm1, Mrpl17, Mpst, Rnf7, Cox10, Btbd1, Cox5a, Csde1, Igfbp5, Araf, Nop58,
Nedd4, Amfr, Atp5f1a, Fech, Slc35f5, Smpd1, Guk1, Rrad, Apln, Mtfp1, Ckm, Cd74, Ccng1, Lamp1, Mdh2, Pecr, Mpc1, Rps10, Ltbp4, Cpt2, Oxa1l, St3gal6, Hmga2, Dram2, Park7,
Bhlhe41, Ehd4, Myadm, Fahd2a, Src, Tpt1, Habp4, Agl, Acadm, Snx3, Selenbp1, Coq10a, Anapc11, Card19, Grn, Smtn, Smad5, Tuba1b, Rps17, Pkdcc, Ctnnal1, Inpp5a, Ehd2, Mmp15, Swi5,
Bsg, Kgd4, Fabp4, Sdhb, Brd2, Coq7, Plpp3, Hibadh, Cuta, Pcsk7, Ran, Atp5f1d, Hopx, Herpud1, Apoe, Bag3, Mef2a, Mmp2, Prkra, Efnb3, Slc4a3, Dusp8, Armc10, Phospho1, Ybx1,
Uqcrc2, Pttg1ip, Mrps35, Fhl2, Cbx6, Mpnd, Cops9, Dhrs11, Tbca, Plk2, Arhgap21, Pts, Copz1, Ndufa10l1, Pklr, Nlgn2, Atp5mc1, Tm9sf2, Nrbp2, Cox6a2, Acads, Mims1, Idh3g, Serf2, Hk1,
Khk, Ndufb7, Ntmt1, Fam162a, Slc48a1, Zfand6, Ppp1r9b, Zfp330
